Organism: Mus musculus
Source: Enrichr library RNAseq Automatic GEO Signatures Mouse
Set type: genes differentially expressed between conditions of a GEO RNA-seq study

Up-regulated or higher (250):
A2m, Adamts5, Adgrl2, Adgrl3, Adhfe1, Ankrd6, Antxr1, Apobec1, Aqp4, Arap2, Arhgef19, Arvcf, Auts2, Axl, B2m, Bmp1, C1qa, C3, C4b, Cacnb4, Cacng4, Cap2, Cav1, Cd44, Cd74,
Cdh11, Cdh2, Cfi, Chdh, Chi3l1, Chl1, Chrdl1, Chst2, Clec7a, Cobl, Col17a1, Col24a1, Col2a1, Col8a1, Colgalt2, Cpeb2, Creb3l1, Crym, Csf1, Ctnnd2, Ctss, Cyp1b1, Dach1, Ddr1, Dkk3,
Dpy19l3, Dzip1, Ebf1, Ednrb, Efemp1, Efna5, Efnb2, Hlf, Etl4, F11r, Fam13a, Fbn1, Fgf13, Fgfr1, Filip1l, Flrt1, Flrt3, Fmn2, Foxp4, Fras1, Gab1, Gabra1, Gabrb3, Gas1, Gbp2,
Gbp9, Gcnt4, Gfap, Gldc, Glis2, Gm7694, Gna14, Gnai1, Gpc6, Gpm6a, Gpr37, Gria1, Grik1, Grik2, Grin2b, Grm5, Grm7, Gucy1a1, H2-Aa, Hecw1, Hjurp, Hkdc1, Icam1, Igfbp5, Igsf10,
Igsf3, Ikzf4, Il1r1, Ildr2, Inf2, Insyn2a, Iqgap2, Irf2bpl, Irx5, Isl1, Itgav, Kcnab1, Kdr, Klf3, Lamb2, Lhx4, Lin7a, Lrrc4c, Lrrn3, Lrrtm2, Lrtm1, Man1a, Map3k5, Ebf3, Mast4,
Megf10, Mob3b, Mpeg1, Msn, Myb, Myof, Myt1l, Nalcn, Nav2, Ndnf, Necab1, Nectin3, Neto1, Neurod4, Nfib, Nfix, Nlgn1, Nlgn3, Nmnat2, Notch2, Ntn4, Ntrk2, Ogfrl1, Oplah, Osbpl3,
Osmr, Otop3, Pbxip1, Pcdh7, Pcdhb17, Pdlim4, Pdzrn3, Piezo1, Pkia, Plagl1, Plce1, Plpp3, Pmepa1, Prdm13, Prdx6, Prelp, Prkcb, Prr36, Ptprg, Ptprk, Rbfox1, Rbpms, Rims1, Rin2, Rassf4, RP23-202K1.1,
Runx1t1, S1pr1, S1pr3, Samsn1, Scn3b, Selenon, Sema3e, Serpina3n, Serping1, Shank2, Shtn1, Slc16a2, Slc16a7, Slc1a3, Slc5a7, Slc6a9, Slc7a2, Slitrk2, Slmap, Smarca1, Sned1, Sobp, Sorcs1, Sox2, Sox8,
Sox9, Sphkap, Spock1, Srgap1, Steap4, Stxbp6, Sulf1, Sulf2, Syt15, Tcf7l1, Tenm2, Tgfb2, Thsd7a, Timp2, Timp3, Tle1, Tmcc3, Tmem132b, Tmem169, Tmem176a, Tmem200a, Tmem255a, Tmem47, Tmtc2, Tnc,
Tnfrsf1a, Tnfrsf21, Tnxb, Tox, Tox3, Tpm3, Trhde, Tril, Trim30d, Trim35, Trpm3, Tshz2, Tshz3, Unc13c, Vcam1, Vcan, Vstm2a, Wscd2, Wwc1, Zc3hav1, Zeb2, Zfp36l1, Zic1, Zmiz1

Down-regulated or lower (250):
1810009A15Rik, A930003A15Rik, Abca4, Abhd14a, Acadvl, Adipor1, Agpat3, Aipl1, Akna, Mak, Alpl, Ankrd33, Ankrd33b, Ano2, Aqp1, Arhgap10, Arhgef26, Arl13b, Arl4d, B4galt1, Bbs2, Bbs7, Bbs9, BC027072, Bicdl1,
Cabp4, Casz1, Ccdc126, Ccdc24, Ccn4, Cdhr1, Cdk2ap2, Cdr2, Cds1, Cep164, Chst3, Clec2e, Cnga1, Cngb1, Cntln, Cplx4, Cpt1a, Crx, Cyb5r1, Ahrr, Ddhd1, Dgke, Dhrs3, Dnah9, Doc2b,
Dohh, Dpysl3, Drd4, Dusp14, Rho, Ebpl, Eepd1, Egflam, Elovl4, Eml1, Eml3, Enkd1, Esrrb, Fabp12, Faim, Fam107b, Fam149a, Fam161a, Fam3c, Fam53b, Fance, Fhip1a, Fhod3, Frmd4b, Frmpd2,
Fscn2, Galnt4, Gas7, Glb1l2, Glb1l3, Glmn, Glp2r, GM29236, Gm7546, Gnat1, Gnb1, Gnb5, Gngt1, Gpr152, Gpsm2, Gramd2a, Grk1, Grtp1, Guca1a, Guca1b, Gucy2e, H1f2, Hcls1, Heatr5a, Hdc,
Herc3, Hk2, Hmgb2, Hmgn1, Hs3st3b1, Igsf9, Impdh1, Impg1, Impg2, Insm1, Ip6k2, Ipmk, Jag1, Kank1, Katnip, Kcnj14, Kcnv2, Kdm4c, Klhl18, Kpna2, Lbhd1, Nrl, Ldha, Llgl2, Lrit2,
Lyar, Macir, Marchf1, Mef2c, Mns1, Mpp4, Neurod1, Nim1k, Nipal1, Nr2e3, Nrm, Nt5e, Ntng2, Nxnl1, Nxnl2, Optn, Osbp2, Pacsin2, Paqr4, Pdc, Pde6a, Pde6b, Pde6g, Pdia5, Pdzph1,
Peli3, Pex5l, Pias3, Pip4k2c, Pitpnm3, Pla2g7, Pla2r1, Plekha2, Plekhf2, Plpp2, Ppef2, Ppm1n, Ppp1r42, Ppp2r2b, Ppp3cc, Prcd, Prdm9, Prkab1, Prom1, Prph2, Ptp4a3, Ptpru, Rabgef1, Rbp3, Rcvrn,
Rdh12, Rdh8, Reep6, Rgs20, Rgs9bp, Rhot1, Rhot2, Rhpn1, Ric8b, Rnf207, Sag, Rom1, Rp1, Rp1l1, Rpgrip1, Rrp1b, Rs1, Rtbdn, Samd11, Samd7, Saxo6, Sec14l2, Serinc4, Sgk1, Skida1,
Slc16a6, Slc17a3, Slc24a1, Slc25a25, Slc25a33, Slc25a35, Slc31a2, Slc4a7, Slco4a1, Snta1, Sntg2, Spata1, Ssbp4, St6galnac2, Stard7, Susd3, Suv39h2, Taf4b, Tbc1d8, Tcea1-ps1, Tcp11, Tdrd7, Thoc5, Tlcd3b, Tlcd5,
Tma7, Tmem237, Tmlhe, Tnfaip3, Tnfrsf8, Tnfsf12, Tnfsfm13, Traf3ip3, Trafd1, Ttc39c, Ttc8, Tulp1, Ubtd1, Ubxn11, Uckl1, Unc119, Uqcc3, Vopp1, Vtn, Wdr17, Ybx3, Zan, Zdhhc2, Zfyve28, Zscan29

Gene list: Rd10 Transcriptome Analysis GSE56473 2
Study: GSE56473
